# benzthiazide-3329

Organism: Homo sapiens
Source: Harmonizome dataset CMAP Signatures of Differentially Expressed Genes for Small Molecules
Set type: small molecule perturbation
Association: gene-small molecule associations by differential expression of gene following small molecule perturbation
Measurement: gene expression by microarray

Increased expression (100):
PODNL1 FKRP PDE4D ERCC2 CDC14B CFAP410 ADAMTS13 ATP6V1D VPS13D MMP17 CD47 N4BP2L1 GRPR IGFBP3 HEG1 RIMS2 NME5 AMPD3 MEF2C DGCR5 SHANK2 NEUROD4 SAFB2 MNMIP1 LOC644450
CDK6 KDM4B NPHP1 HLF TMPRSS15 PPP1R9A OLFML2A IL2RG ICOSLG SLC43A3 NPR3 TFAP2B ITGB3 KCNS1 HERC3 SUGP1 CTIF AMH KDM8 GPR161 POMT2 AUTS2 PML DNASE1 MED16
URB1 LEPR FLT3LG FBXW10B TNFSF10 IDI2-AS1 PCDHGA8 DUSP10 TIMP3 LAG3 CD1A CCT8L2 IRF2BP1 LRCH4 RUNX1 ZNF423 HLA-DOA CDC42EP3 BRF1 ARR3 ONECUT2 SLC7A7 PAX2 DOK4 CBLIF
SLC26A4 FUT7 CILP GJA4 MBD2 NAALAD2 ELP6 ZNF280A LINC02249 PTGER1 COL11A2 ARHGEF28 C3orf18 SH3BP2 SLC5A5 SLC24A3 CDC42BPA ANKRD2 CNTN5 MPL CFHR4 IL6R GPR3 ARID1A PIPOX

Decreased expression (99):
B9D2, IRF1, FBRS, MICAL3, MYOZ3, USP27X, SLC16A6, DIXDC1, SENP2, SDC3, CWF19L1, H2AC16, TBC1D17, NPM3, ENO3, OPA3, EXOC5, OSGIN1, APLP1, ADAM15, ARHGDIB, ZNF747, QPCTL, CRELD1, TSPAN1,
CGA, AFAP1, HDAC7, NOCT, GBP2, EVA1B, GNG7, LHX1, PCDHA6, EFNA3, CCNK, GNA13, HPN, ZNF204P, FER, ZNF480, CHST11, POLR2J2, MBTPS2, SLC67A1-AS, RNF123, YIF1B, THRB, OSMR, WDR25,
KIAA0319L, SLC41A3, RELB, CDK20, REPS2, MTRF1, SERPINA5, CA5BP1, PC, DDIT3, CACNA1H, SYBU, S100A9, MMP2, ACTN4, LZTS3, MVP, TRPM4, NIPAL2, NPIPB3, POM121, ACADS, UBE2L6, STAG3L4, SPINK5,
SLC2A8, STARD3, ADAP2, DYRK3, ZNF37BP, DDA1, ABHD17B, RAB3D, ABLIM3, TCTN1, OAS3, DCLRE1A, FGD1, RNF126P1, LSM14B, TAF4B, ATP8B2, B3GNT2, SLC26A2, CYP4F12, FKBP5, ZNF10, B3GALT4, HLA-J
